Gene list: CPC012 HT29 6H-ossk 645683-10.0
Species: Homo sapiens
Database: Enrichr library LINCS L1000 Chem Pert
Set type: genes differentially expressed after treatment with a drug or compound
Resource: https://clue.io/

Up-regulated or higher (45):
TMEM161A, ERLIN1, ERGIC3, SMC1A, CLN3, CEP97, SYNGR3, IGHM, KIF18B, DICER1, HSP90B1, PMM2, AASS, CASKIN2, DCAF11, CRBN, HLF, MELK, XK, CCKAR, ADCY2, HSPG2, PTK2B, AKAP8L, ALDOB,
TADA3, MARS1, CTSS, CTSZ, CDHR1, EP300, PLCE1, AKAP9, BNC2, KLHL21, LY75, LYRM1, HSPH1, CLEC16A, ATAD2, FOXC2, ARHGEF3, BRD3OS, WASHC3, PHGDH

Down-regulated or lower (9):
ATRX AURKA BRF2 FANCI GABRA4 HOOK1 IFRD2 MMP1 NIPSNAP1
